LJP007 PC3 24H-SB-525334-0.12
Homo sapiens, Enrichr library LINCS L1000 Chem Pert

Set type: genes differentially expressed after treatment with a drug or compound
Resource: https://clue.io/

Up-regulated or higher (30):
- ADA2 (adenosine deaminase 2)
- AGR2 (anterior gradient 2, protein disulphide isomerase family member)
- ALDH1A2 (aldehyde dehydrogenase 1 family member A2)
- ANXA3 (annexin A3)
- AOC1 (amine oxidase copper containing 1)
- BIN1 (bridging integrator 1)
- CASP10 (caspase 10)
- CSGALNACT1 (chondroitin sulfate N-acetylgalactosaminyltransferase 1)
- CXCL5 (C-X-C motif chemokine ligand 5)
- DKK1 (dickkopf Wnt signaling pathway inhibitor 1)
- H1-10 (H1.10 linker histone)
- HOXC6 (homeobox C6)
- ICAM2 (intercellular adhesion molecule 2)
- ID1 (inhibitor of DNA binding 1)
- KLK11 (kallikrein related peptidase 11)
- LGALS4 (galectin 4)
- LGR5 (leucine rich repeat containing G protein-coupled receptor 5)
- MYB (MYB proto-oncogene, transcription factor)
- MYBPC1 (myosin binding protein C1)
- NEB (nebulin)
- NTS (neurotensin)
- ODC1 (ornithine decarboxylase 1)
- PLCB1 (phospholipase C beta 1)
- PROM1 (prominin 1)
- RELB (RELB proto-oncogene, NF-kB subunit)
- TCF4 (transcription factor 4)
- TLE4 (TLE family member 4, transcriptional corepressor)
- TM4SF1 (transmembrane 4 L six family member 1)
- TM4SF4 (transmembrane 4 L six family member 4)
- ZBTB18 (zinc finger and BTB domain containing 18)

Down-regulated or lower (42):
- THBS1 (thrombospondin 1)
- CST6 (cystatin E/M)
- PTN (pleiotrophin)
- S100A7 (S100 calcium binding protein A7)
- CHRDL1 (chordin like 1)
- LOX (lysyl oxidase)
- GPC3 (glypican 3)
- CXCL14 (C-X-C motif chemokine ligand 14)
- AK4 (adenylate kinase 4)
- ELP1 (elongator acetyltransferase complex subunit 1)
- SH3BGRL (SH3 domain binding glutamate rich protein like)
- OLFM1 (olfactomedin 1)
- MKNK1 (MAPK interacting serine/threonine kinase 1)
- BSG (basigin (Ok blood group))
- CXCL9 (C-X-C motif chemokine ligand 9)
- CAMK2N1 (calcium/calmodulin dependent protein kinase II inhibitor 1)
- DSE (dermatan sulfate epimerase)
- TOX3 (TOX high mobility group box family member 3)
- NVL (nuclear VCP like)
- IGFBP3 (insulin like growth factor binding protein 3)
- IGFBP7 (insulin like growth factor binding protein 7)
- CSTA (cystatin A)
- L1CAM (L1 cell adhesion molecule)
- RGS1 (regulator of G protein signaling 1)
- A2M (alpha-2-macroglobulin)
- FGL2 (fibrinogen like 2)
- IDO1 (indoleamine 2,3-dioxygenase 1)
- SCGB2A2 (secretoglobin family 2A member 2)
- MNDA (myeloid cell nuclear differentiation antigen)
- TIMP3 (TIMP metallopeptidase inhibitor 3)
- MMP2 (matrix metallopeptidase 2)
- DSP (desmoplakin)
- CD52 (CD52 molecule)
- CTNND1 (catenin delta 1)
- RGS5 (regulator of G protein signaling 5)
- SLC16A3 (solute carrier family 16 member 3)
- SERPINF1 (serpin family F member 1)
- FN1 (fibronectin 1)
- DNAJA3 (DnaJ heat shock protein family (Hsp40) member A3)
- NPTX2 (neuronal pentraxin 2)
- RARRES2 (retinoic acid receptor responder 2)
- IL7R (interleukin 7 receptor)
